LJP005 HS578T 3H-SB590885-0.37
Homo sapiens, Enrichr library LINCS L1000 Chem Pert

Set type: genes differentially expressed after treatment with a drug or compound
Resource: https://clue.io/

Up-regulated or higher (32):
- ABCA8 (ATP binding cassette subfamily A member 8)
- CCN2 (cellular communication network factor 2)
- CDKN1A (cyclin dependent kinase inhibitor 1A)
- CXCL14 (C-X-C motif chemokine ligand 14)
- DUSP1 (dual specificity phosphatase 1)
- DUSP6 (dual specificity phosphatase 6)
- EGR1 (early growth response 1)
- EGR3 (early growth response 3)
- ESR1 (estrogen receptor 1)
- FKBP11 (FKBP prolyl isomerase 11)
- FOSB (FosB proto-oncogene, AP-1 transcription factor subunit)
- GLIPR1 (GLI pathogenesis related 1)
- GPER1 (G protein-coupled estrogen receptor 1)
- GUSBP3 (GUSB pseudogene 3)
- HOPX (HOP homeobox)
- IER2 (immediate early response 2)
- IER3 (immediate early response 3)
- JUN (Jun proto-oncogene, AP-1 transcription factor subunit)
- MAN2B1 (mannosidase alpha class 2B member 1)
- MAP7 (microtubule associated protein 7)
- MAPK13 (mitogen-activated protein kinase 13)
- MEF2C (myocyte enhancer factor 2C)
- MICAL2 (microtubule associated monooxygenase, calponin and LIM domain containing 2)
- NETO2 (neuropilin and tolloid like 2)
- NRGN (neurogranin)
- RCAN1 (regulator of calcineurin 1)
- RRP8 (ribosomal RNA processing 8)
- SFTPA2 (surfactant protein A2)
- SFTPB (surfactant protein B)
- SLC35A3 (solute carrier family 35 member A3)
- STX1A (syntaxin 1A)
- TBX2 (T-box transcription factor 2)

Down-regulated or lower (11):
- GABRP (gamma-aminobutyric acid type A receptor subunit pi)
- HSPA2 (heat shock protein family A (Hsp70) member 2)
- DAAM1 (dishevelled associated activator of morphogenesis 1)
- MMD (monocyte to macrophage differentiation associated)
- GATA3 (GATA binding protein 3)
- HACD3 (3-hydroxyacyl-CoA dehydratase 3)
- CLTB (clathrin light chain B)
- C1S (complement C1s)
- NRIP1 (nuclear receptor interacting protein 1)
- GATM (glycine amidinotransferase)
- PPP2R5E (protein phosphatase 2 regulatory subunit B'epsilon)
